MCHR2 knockdown 96h A549
Homo sapiens, Enrichr library L1000 Kinase and GPCR Perturbations

Set type: genes differentially expressed after knockdown, knockout, mutation or overexpression of the named gene
Resource: https://clue.io/

Up-regulated or higher (300):
AAR2, ACADL, ACTMAP, ADAM11, ADAM3A, ADAMTS6, ADAMTS7, ADCY2, ADCYAP1, ADRA1A, ADRB2, AGTR2, ALX3, ANK2, APEX2, AR, ARL3, ASCC1, ATP1B2, B3GALT1, BBOX1, BCKDK, BMP8B, BRINP1, BRME1,
BRS3, C19orf73, CABP2, CACNB4, CATSPERG, CAV3, CBLL1, CBX2, CCDC57, CCR3, CCZ1, CD101, CDHR5, CDX1, CEBPE, CEP295, CHAD, CHAF1A, CHRNA2, CHRNA4, CLINT1, CLOCK, CLSPN, CNGB1, COX10,
CPLANE2, CPLX2, CPT2, CRACDL, CRHR1, CRYBB1, CRYBB2, CSRNP2, CTAGE11P, CYLC1, CYP2C19, CYP2U1, DBP, DCAF10, DCC, DCLK2, DDO, DIAPH2-AS1, DNAH6, DNAH9, DNAJB5, DNAJC17, DRD3, DSCR4, DYRK2,
EFHC2, EFNB1, EPB42, EPCIP, ESRRB, EVI5, EVPL, EWSR1, FAM110B, FAM120A, FAM131B, FAM182A, FAM186A, FBXW4, FCN3, FLJ20712, FLJ21369, FOXE3, FRMPD1, FRS3, FRYL, GABARAPL3, GABRB2, GCK, GFM1,
GK2, GLRA1, GMEB1, GMFB, GNL3LP1, GNRH1, GPR19, GRIA4, GRID2, GRIK1, GRIK2, GRIN2A, GRIN2B, GRIP1, GRM8, GSTT4, H4C1, H4C13, HADH, HIGD1B, HR44, HRH4, HS6ST1, HTN1, IFNA14,
IFNA16, IFNB1, IFNW1, IKZF3, IL17A, IL1A, IL21, IL25, IL9R, JMJD4, JPH2, KATNB1, KCNB2, KCND2, KCNJ16, KDM4D, KIAA1654, KIF24, KIF25-AS1, KIF26B, KIF3B, KIR2DL1, KIR2DL4, KIR2DS2, KIR3DL1,
KLHL1, KLHL11, KRT31, KRT37, LCOR, LGALS13, LINC00474, LLPH, LOC100130331, LOC220077, LPAL2, LRP5, LRRTM4, MAB21L1, MAGEB3, MAGEC3, MAGEL2, MAMLD1, MC3R, MCCC2, MED27, MGC12488, MIER2, MIR622, MKRN3,
MKRN7P, MORC1, MPO, MTRF1L, MYO1C, MYO3A, NABP1, NDOR1, NDUFAF3, NDUFAF5, NDUFB8, NEB, NEK11, NOS1, NOVA2, NPAP1, NPHP1, NUDT7, NXPE4, OFD1, OR10H2, OR12D3, OR1D2, OR1E1, OR2B2,
OR2B6, OR2J2, OR2W1, P2RX3, P2RX6, PAX3, PAX4, PDE11A, PDE1C, PDX1, PFKFB1, PGR, PIR, PMCHL1, PPBPP2, PPIEL, PPP1R2C, PPP2R3A, PRKD1, PRKDC, PROP1, PRR5L, PSG2, PSMB2, PTPRB,
RAB40A, RAB4B, RAP1A, RARS2, RASSF2, RBM12B-AS1, RHPN1-AS1, RIOK2, RLF, RO60, RPL10, RPL30, RPS6KA6, RREB1, RRS1, RS1, RSPH6A, S1PR5, SERPINA7, SGCD, SHANK1, SIGLEC8, SLC2A4, SLC35D2, SLITRK2,
SMARCAL1, SMCP, SOX14, SPAM1, SPRYD7, SRRT, SSTR3, SSTR5, STAG3L4, STRN4, SYNGR4, TAAR3P, TAF1B, TAS2R1, TAS2R14, TAS2R8, TAX1BP1, TBC1D2B, TBR1, TEAD3, TEP1, TEX15, TIAM2, TLE2, TLX1,
TNNI3K, TREM1, TSBP1, TSKS, TTC12, TTLL5, TUB, URI1, USP29, USP49, USP53, VPS50, VSIG10, VSX1, WARS1, WRNIP1, ZBED4, ZBTB7A, ZFHX2, ZFP37, ZMYM1, ZNF132, ZNF345, ZNF484, ZNF507

Down-regulated or lower (300):
ATP6V0B, SEPTIN6, RNF38, MNT, SEPTIN7, RNGTT, NRN1, COPZ1, DDX54, ITGAE, RUSF1, DSG1, C11orf58, TOLLIP, LRCH4, CMPK1, PIGK, CORO1C, ACTR1A, TOP6BL, MFAP3, DCUN1D2, EXOC1, TTC17, HAND1,
EDEM1, DOCK3, SLCO2B1, RPS6KA4, ANKRD12, SKAP2, INPPL1, EMSY, RPS6KB1, HAAO, KLHL36, ATP5MC1, CACNB2, RPS3, ACOT7, NRBF2, KCNJ6, NAPG, CD59, CELSR3, SPHK1, KCNAB2, ZNF282, CEP170B, PHF20L1,
B4GALNT1, S100A3, HOXC13, ZMAT4, MCM10, GOLGB1, TYMS, ABCG4, IGH, MTMR14, CELF2, PEX6, LSM3, PTPRN, MED8, FUZ, LRAT, GET1, THOC2, CNTNAP2, CLPX, TRIM14, DDB2, SLC6A15, SOX4,
RUNX2, PPP2R5D, PLSCR1, PUF60, DHRS11, STAT2, SFMBT1, PGK1, RASGRF1, INPP5K, PSMD6, CACTIN, UBE2NL, LOC79999, SLC19A1, LMTK2, ANKFY1, SV2B, L1CAM, GCFC2, SH2B1, RAB14, SLC12A4, PIN4, TRAPPC14,
KLC2, GLT8D1, IZUMO4, PART1, LRRC40, SH3YL1, PCGF2, WNT7A, BMP1, GJA5, COL6A1, MBTPS2, BTD, SIN3B, MAPK11, ITGB5, MFN2, NIPSNAP1, PDE8A, ACP6, POU6F1, ALS2CL, VLDLR, KIF15, APBA1,
RAB40C, PLXDC1, RCE1, PSPN, CLCN7, DVL1, RANBP6, ARAP3, BIN3-IT1, CAMK2B, ARHGEF2, SDC2, CRY2, ITPA, NPTX2, CDKN2D, DLG3, MAPRE3, BSN, ZC3H7A, IL36A, CCDC22, LLGL2, CYREN, LORICRIN,
RPS29, DIAPH1, KAT5, GABRA1, SLC49A3, GOSR2, SPTBN2, GTF3C2, CDH11, EIF5A2, DPY19L1, SH3GL1, HDAC4, MAP3K9, M6PR, SMNDC1, FLNB, RUSC1, YIPF1, PSD4, C5orf22, RRP7A, VPS37B, DNAJC16, ITGA10,
MKI67, DYNC1LI1, SEPTIN8, CCDC177, SLIT3, AP1G2, MSH6, KCNK7, CTSL, CYTH1, TYRO3, TEX261, VAPB, HLA-DRB1, KIAA0586, STX7, RPN2, CDK5RAP2, CALML4, TROAP, COX7C, IDS, RPN1, PRSS8, AIRE,
VGF, CLEC11A, NISCH, ABR, ME3, ARHGAP29, TMEM50A, SYNJ1, PIM1, CFL1, OSBPL7, IL17RC, EFS, IQCC, C14orf132, TIMELESS, HBP1, MYL4, MGRN1, ATF7IP, CADM3, NCAPH, GDE1, E2F6, CACNA1B,
AADAC, GJA1, ATP6V1E1, HNF1B, IHH, SRSF10, TIA1, P4HA2, EEF1G, MATK, MFSD12, CCDC85C, ATP6V0E1, RANBP9, TOM1, HR, ADCY3, NDUFS7, INPP5J, PTBP1, ATP1A3, GTPBP3, KRT75, KYNU, H1-1,
COL7A1, RCAN1, WWP2, PRDM16, CSPG4, PTCH1, RNF126P1, CLCNKB, PHF24, MADD, MAPK8IP3, TRAF3, ARGLU1, UBA3, XBP1, DDX46, BARX2, FBXL15, TADA3, ARL8B, CSF1R, CDHR1, CENPO, SMO, HIPK3,
RPS8, VASH2, BORCS6, ZNF32, UBE2H, NONO, SLC9A5, ATP6V1F, LCE2B, PTK6, CARS1, MINDY2, MAP4K2, LINC02249, NUBP2, ARID4B, LIMK1, LHX1, PDE6D, BORA, PAMR1, KCNAB3, THADA, PPIH, HOXC5
